HSD17B1
Homo sapiens, CM4AI KOLF21J CRISPRi Gene Perturbation Atlas, Harmonizome

Up-regulated genes (219):
SH3TC1, ABCC11, ST7, TEX14, SYNE3, DEFB135, GPRASP3, AHSG, DNAJC25, PDE1B, ZNF493, TAMM41, ITGA10, GPATCH2, YPEL4, KLRG2, MCIDAS, BCL2L15, KLK5, HNF1B, SPATA19, OR10G3, TPSB2, ERCC8, SLC6A1,
TIGIT, UGT1A8, KHDC3L, NEU4, GLUD2, TLR7, SERPINI2, NIPSNAP1, CHRNB3, LCE1B, SDHA, SLC17A3, SMPD1, OAS3, NLRP9, MAIP1, MCCD1, NCAM1, MYH13, CHMP2B, PLEKHA6, ADGRG1, ARHGAP40, MAP2K7, SELPLG,
MYL4, SLC17A1, AKR7A3, TDG, GCSAM, CAPS, TMPRSS7, SLC9A3, OR4M2, NFATC3, NPC1, NLRP10, CATIP, XPNPEP2, UBAP2, GDF7, OR5K1, PLPPR3, GTF2IRD2, IL27, IL40, ADI1, LRRIQ4, SPMIP1, LY96,
ZNF467, PLAAT4, LRRC74B, MILR1, PLK5, ZDHHC4, RHOXF2, TNFSF13, EVL, PCDHGA11, TBC1D10C, BTBD18, CDHR4, ZNF575, MS4A6E, USP26, TMEM235, MYO7B, SAMD15, ZSCAN21, PAGE2, TBX22, MMP15, LOC124906010, FOXL2NB,
DDI2, NEUROG1, GAP43, MUC5B, C5orf46, KLHL30, LOXHD1, MLC1, ERVV-1, IGSF11, SLC2A5, AQP6, CCDC177, CFAP45, SHCBP1L, PIP, GIGYF2, SLC52A2, HSD17B13, IL36G, DSC1, RRP7A, ZNF526, PAGE4, ALDH3B2,
FGF18, GNG5B, GALNT5, FAM90A12, PLPBP, CDHR5, IFIT1B, F13B, GPRC5A, GH1, ZSWIM5, CAMK1D, ESPNL, AP3B2, TSNAXIP1, PENK, SFPQ, C3orf22, CFAP97D1, CTSS, TRIM31, XAGE3, CD1A, PPP1R14C, CD69,
CARD18, FGF3, AHCYL2, COL5A1, SLC46A2, SLC6A19, ARMH2, COL9A2, EFCAB9, EDN3, CPLX3, FAM86B2, DRC7, ROBO4, ZNF714, SLC22A16, FNBP4, F7, MAGEA3, TMEM52B, SOX4, SNTB2, LCT, SYTL4, TF,
COL19A1, FNDC8, PTTG2, CPO, ZAR1, HEATR9, KLF4, EXOC3L1, PRICKLE4, PNLDC1, GP5, OR6J1, TMEM45B, TMEM132D, ADISSP, KRT8, ABCG5, SPDEF, RNMT, CKM, TMEM14B, ASIC3, LHX3, RMDN3, DQX1,
TPSG1, PPTC7, CXorf58, AXDND1, CROCC2, CPB2, SERPINA6, RNASE7, CLPX, HRH1, TBC1D3L, PAX5, CCDC170, CMPK2, SPATA31H1, SERPINE1, CFAP276, DCHS2, AK7
